Gene list: MCF7 ENMD-2076 L-TARTARIC ACID 10NM 24H
Species: Homo sapiens
Database: Enrichr library Sciplex Drug Perturbation Signatures 2025
Set type: genes differentially expressed after treatment with a drug or compound
Resource: https://jaspar.elixir.no/

Up-regulated or higher (499):
ABCA5, ABCB10, ACLY, ACTN4, ADAMTS19, ADCY9, ADNP, AFF1, AKAP8L, ALCAM, ALDH18A1, ANKRD52, ANKS1A, ANXA7, AOPEP, APP, AREG, ARF4, ARHGAP24, ARHGAP26, ARHGAP5, ARHGEF3, ARID5B, ARL3, ARRB1,
ASTN2, ATG5, ATG9A, ATOSA, ATP1A4, ATP2A3, ATP2B1, ATP5F1B, ATP5MC2, ATP6V0B, ATP6V0D1, ATRX, ATXN2L, ATXN7, AURKAIP1, B4GALT1, BAG3, BASP1, BCAR3, BCAS3, BCAS4, BCKDHB, BCL2L1, BICD2, BICRAL,
BIRC6, BMP2K, BRF1, BRIP1, BSG, CA12, CA4, CCDC142, CCDC6, CCN5, CCNY, CCSER2, CCT4, CD47, CDC42EP4, CDC42SE1, CDK17, CDV3, CENPE, CEP350, CHFR, CHPT1, CILK1, CIZ1, CLIC4,
CLIP1, CLPTM1, CLU, CNKSR3, CNNM4, COBL, COX6C, COXFA4, CPSF4, CRADD, CRAMP1, CRIP2, CRK, CSDE1, CSPP1, CSRP1, CTBP2, CTNND2, CTSD, CTSH, CUEDC1, CYB561, CYSTM1, DCDC2, DCTN2,
DDAH1, DDTL, DENND1A, DEPDC1B, DHCR24, DHCR7, DHX32, DHX9, DIAPH1, DICER1, DLC1, DLG1, DMD, DMWD, DNASE1, DNMBP, DRAM1, DTNA, DUSP16, DUSP5, DYM, EEA1, EEIG1, EIF2AK3, ELF4,
ELOVL2, ELP2, EMC4, EML5, EMP2, EPB41, ERBB4, ESCO1, ESR1, ESYT2, ETF1, ETFA, FAM107B, FAM120AOS, FAM234A, FARP1, FASN, FBP1, FCHSD2, FERMT2, FGD4, FGFR1, FIBP, FIGN, FLNB,
FOXA1, FOXRED2, FTSJ3, FUT8, FZR1, GAK, GALNT6, GAN, GATA3, GATAD1, GFRA1, GIPC1, GLUL, GNAI2, GNPTAB, GOLGB1, GOLM2, GPC6, GPR137C, GPRC5A, GRAMD1A, GREB1L, H2AC6, H2BC5, H2BC8,
HADHB, HERC1, HIF1A, HIPK1, HOMER1, HOOK2, HP1BP3, HPCAL1, HS6ST3, HSDL2, HSPA4, IFI27, IFI6, IFT25, IGF2R, IGFBP4, IGSF1, IL13RA1, IMMT, INO80, INPP4B, INSIG1, INTS7, IRAK1, IRS2,
ITGAV, ITGB5, ITGB6, ITPKC, ITPRID2, ITPRIP, JUP, KATNIP, KCTD3, KDELR1, KDELR2, KHDC4, KIAA0513, KIF18B, KIF2C, KLF6, KLHL24, KNL1, KPNA3, KPNB1, KRT18, KRT19, KTN1, LAMP2, LAPTM4B,
LARP1, LDLR, LITAF, LLGL2, LPCAT3, LPP, LRBA, LRPAP1, LTAP1, LTBP1, LURAP1L, LUZP1, MACF1, MACROD2, MAL2, MALRD1, MAP3K1, MARCKS, MB21D2, MBOAT7, MBTPS1, MCCC2, MCM3AP, MDGA2, MDM2,
MECOM, MGAT4A, MICU2, MIDEAS, MLEC, MROH1, MRPS21, MRS2, MSANTD2, MSI2, MSL2, MXD1, MYADM, MYBL1, MYL12A, MYL12B, MYO1E, MYO5C, MYO6, N4BP3, NAT8, NBEA, NBEAL1, NCAM2, NCOA3,
NDUFS5, NECTIN2, NEDD9, NFE2L1, NOTCH3, NPHP3, NPNT, NQO1, NR4A1, NR4A2, NRG3, NRIP1, NSD2, NUP133, OIP5, OSGIN2, P4HB, PACS1, PALLD, PARD6B, PAWR, PCDHB16, PCNX2, PCYOX1, PDCD4,
PDPR, PDZD8, PDZRN3, PER2, PERP, PHC3, PHF21A, PI4KB, PIAS1, PIGO, PIK3C2A, PKM, PLCXD3, PLIN4, PLOD2, PLXDC2, PLXND1, POLA1, PPM1D, PPP1R12B, PPP1R13B, PREPL, PRIM2, PRKCA, PRMT5,
PRPF38B, PRSS8, PSMA3, PSMC2, PSMC4, PSMD1, PSMD11, PSMD4, PSME4, PTMS, PTPN11, PTPN12, PTRH2, QPCTL, QRICH1, R3HDM2, RAB14, RAB7A, RABEP1, RABGAP1, RAD23B, RAD9A, RAPGEF1, RARA, RB1CC1,
RBM6, RDX, REEP3, REEP5, RELL1, RERE, REV3L, RGS3, RGS6, RHBDD2, RMDN1, RMI1, RMND1, RNF115, RNFT1, RPL34, RPS15A, RPS6KB1, RSBN1, SCARB1, SCD, SDC4, SDCCAG8, SDHA, SDHB,
SEC14L1, SECISBP2L, SELENOS, SFXN2, SFXN5, SH3GL1, SKA2, SLC12A2, SLC13A3, SLC19A2, SLC25A25, SLC26A2, SLC27A4, SLC30A5, SLC35B2, SLC38A1, SLC38A10, SLC38A2, SLC39A6, SLC3A2, SLC44A2, SLC52A2, SMC6, SMG1, SMYD3,
SNF8, SNTB2, SNX6, SP3, SPATS2, SPG7, SPOPL, SPTSSB, SREBF1, SRGAP1, SRGAP2C, SSH2, ST14, STAG2, STARD13, STC2, STRN, STX12, STXBP5, SUGP2, SURF4, TAB2, TAC4, TACC1, TAOK3,
TAPBP, TBC1D9, TBC1D9B, TENT2, TEX2, TEX264, TFAP2C, THBS1, THEM6, THSD4, TIMP1, TIMP3, TM9SF3, TMED10, TMEM131, TMEM150C, TMEM167A, TMEM181, TMEM184B, TMEM64, TNFRSF11B, TNFRSF12A, TNPO1, TOM1L2, TOP2A,
TPBG, TPM4, TRERF1, TRIM33, TRIM37, TRPC4AP, TRPM7, TRPS1, TSC22D2, TSLIG1, TSPAN12, TTBK2, TTC39A, TTC6, TTLL10, TUFM, TUG1, UBE2I, UBL4A, UBN1, UBR3, UGDH, UNK, USP32, USP9X,
UVRAG, VASP, VAV3, VMP1, VPS26C, WBP1L, WEE1, WNK1, WWOX, XPR1, XYLT2, YME1L1, YWHAZ, ZDHHC20, ZDHHC24, ZER1, ZFAND3, ZHX3, ZMYM5, ZNF148, ZNF394, ZNF622, ZNF787, ZSWIM6

Down-regulated or lower (499):
ABCC1, ABHD2, ABHD3, ABI2, ABR, ACTG1, ADAM10, ADCY1, AGAP1, AGR2, ALMS1, ANKRD11, ANP32B, APBB2, APPBP2, APRT, ARB2A, ARFGEF3, ARHGAP12, ARHGAP32, ARHGAP35, ARID1B, ARID4A, ARPC2, ARSG,
ASAP1, ASCC3, ASH1L, ASPM, ATF7IP, ATP9A, ATXN1, ATXN2, ATXN7L1, BAZ2A, BCL2, BMP7, BMPR2, BPTF, BRMS1L, BRWD1, CANX, CARNMT1, CASK, CBFA2T2, CBL, CBX3, CCND1, CCSER1, CD58,
CDC42BPB, CDC42SE2, CDK13, CDT1, CELF1, CENPB, CHCHD3, CHD1, CHD7, CHD8, CHST15, CLEC16A, CMIP, CMSS1, CNOT10, COBLL1, COPB1, COX8A, CPT1A, CSNK2A2, CST3, CTNNBIP1, CUL1, CUX1, CYP20A1,
DCAF7, DCAKD, DENND4C, DENND5B, DENND6A, DHX15, DIAPH2, DIP2C, DNAJC22, DNAJC5, DOCK1, DPEP2, DSCAM, DSPP, E2F3, ECE1, ECPAS, EEF1A1, EEF1B2, EEF2, EIF2AK2, EIF2S1, EIF3A, EIF3G, EIF4B,
ELAPOR1, ELF2, EMCN, ENO1, ENSA, ENTPD5, EPB41L1, EPC1, EPC2, EPCAM, EPHA6, EPN2, EPRS1, ERBIN, ERGIC1, ESRP1, EVL, FAF1, FAM120B, FANCC, FAU, FBXL17, FBXL18, FBXL20, FBXO11,
FBXW11, FBXW4, FGF12, FGF13, FGGY, FNDC3B, FOXN3, FOXO3, FOXP1, FXR1, GABPB2, GALNT11, GAPDH, GATAD2A, GLG1, GNA12, GNA14, GNAQ, GNGT1, GNPDA1, GOLGA4, GPATCH8, GPHN, GPHRA, GRB2,
GREB1, GSE1, GTF2F1, GTF2F2, GTF2I, GTF2IRD1, H1-10, H3-3B, HDAC8, HDGFL3, HDLBP, HEATR1, HEATR5B, HEATR6, HECW2, HELZ, HELZ2, HIBADH, HIPK2, HMGN1, HMMR, HNRNPA1, HNRNPC, HNRNPM, HNRNPU,
HOMER2, HS3ST3A1, HSF1, HSP90AA1, HSP90AB1, HSPB1, HSPD1, IFITM3, IGF1R, IGFBP5, IMMP2L, INO80D, IQCK, IRF2BPL, IRS1, ITPK1, JARID2, JMJD1C, KANSL1, KAT6B, KAZN, KDM2A, KDM5B, KIAA1671, KIAA1958,
KIF16B, KLHDC4, KPNA1, KYNU, LDHA, LDLRAD4, LGR4, LOC112694756, LRP1B, MAP2K4, MAP3K20, MAP3K5, MAP4K4, MAP4K5, MAPK14, MARK3, MAST4, MASTL, MAU2, MAVS, MBD5, MED13, MED13L, MGAT5, MLLT10,
MLLT3, MLPH, MPHOSPH10, MRPL13, MRPL41, MRPS25, MRPS34, MRTFA, MTHFD1, MTHFD1L, MTSS1, MYCBP2, MYO9B, NAALADL2, NCKAP5, NCOA2, NCOR1, NCOR2, NEBL, NEMF, NFAT5, NIPAL2, NLN, NPLOC4, NPRL3,
NR2F2, NRCAM, NRDC, NSD1, NSMCE2, NT5DC1, NUCKS1, NUDCD1, NUP62, NUP98, OGA, OSBPL10, OXR1, PABPC1, PACS2, PAN3, PARD3, PARP1, PARP4, PATJ, PBX3, PCBD2, PCCA, PCDH7, PCED1B,
PDS5A, PEAK1, PHF14, PIEZO1, PIK3R1, PIP4K2A, PITPNC1, PKN2, PKP4, PLCB1, PLOD3, PMEPA1, POLR2L, POTEF, PPCDC, PPDPF, PPP1R10, PPP1R12A, PPP2CB, PPP2R5C, PPP2R5E, PRKDC, PRLR, PRP4K, PRR11,
PRR14L, PRRC2A, PTPRS, PUM1, PUS7, RAB11FIP3, RAB22A, RAB6A, RABGAP1L, RABL6, RACK1, RALY, RANBP17, RASAL2, RBBP6, RBL1, RBM3, RBM39, RBM4, RCOR1, REPS1, REST, RMND5B, RNF130, RNF216,
RNGTT, ROCK2, RPL10A, RPL12, RPL13A, RPL15, RPL18, RPL23, RPL23A, RPL27A, RPL28, RPL29, RPL30, RPL31, RPL32, RPL35, RPL37, RPL38, RPL4, RPL6, RPL7A, RPL7L1, RPL8, RPLP1, RPLP2,
RPS14, RPS17, RPS18, RPS19, RPS2, RPS21, RPS23, RPS24, RPS25, RPS27A, RPS3, RPS5, RPS6, RPS6KA3, RPS8, RPS9, RSF1, RSL24D1, RSU1, RTN4RL1, SAP30BP, SAPCD2, SASH1, SBF2, SBNO1,
SDK1, SEC31A, SEMA3C, SEMA4D, SENP6, SERPINA2, SETD3, SETD5, SF3B3, SFPQ, SFSWAP, SGCG, SH3BGRL, SHANK2, SHTN1, SIDT1, SIMC1, SIN3A, SKP1, SLC24A3, SLC25A12, SLC25A21, SLC7A2, SLC9A7, SMAD3,
SMARCA4, SMARCC1, SMIM14, SMURF1, SMURF2, SMYD4, SON, SOS1, SOS2, SOX4, SPIDR, SPTLC2, SRGAP2, SRRM2, SRSF11, STAT1, STK24, STRN3, STX7, STX8, STXBP4, SUPT16H, SUPT20H, SVIL, SYNE2,
SYT1, SYTL2, TAF3, TAMM41, TANC2, TASOR2, TBC1D16, TBC1D22A, TBC1D5, TBL1XR1, TCF12, TCF7L2, TENM3, TGFB2, THADA, THOC7, TIAM2, TLN2, TMCC1, TMOD3, TNPO3, TOMM20, TOP1, TOP6BL, TP53,
TPD52, TPM3, TPT1, TRIM56, TSR1, TUBA1B, TYW1B, UACA, UBA52, UBAP2L, UBB, UBE2E1, UBE2H, UBE3A, UBE3C, UBR5, UBTF, UGGT2, UPF2, USP13, USP14, USP45, UTRN, VAV2, VGLL4,
VKORC1L1, VPS13D, VPS35, VRK1, WARS1, WBP11, WDPCP, WWC1, YWHAG, YY1, ZBTB1, ZBTB4, ZC3H14, ZMYND8, ZNF107, ZNF146, ZNF217, ZNF251, ZNF292, ZNF638, ZNF652, ZNF804B, ZNRF3, ZRANB3
